Almonertinib (hydrochloride)_SNU-1
Homo sapiens, Harmonizome dataset Tahoe Therapeutics Tahoe 100M Perturbation Atlas

Almonertinib (hydrochloride) perturbation in SNU-1 cell line (Tahoe Therapeutics)

Set type: drug perturbation
Association: gene-drug perturbation associations by differential expression of gene following drug perturbation
Measurement: gene expression by RNA-seq

Increased expression (100):
- HSPA5 (heat shock protein family A (Hsp70) member 5)
- SCD (stearoyl-CoA desaturase)
- ERO1A (endoplasmic reticulum oxidoreductase 1 alpha)
- PTMA (prothymosin alpha)
- HSP90B1 (heat shock protein 90 beta family member 1)
- ITGB1 (integrin subunit beta 1)
- RBM39 (RNA binding motif protein 39)
- ZNF292 (zinc finger protein 292)
- PGK1 (phosphoglycerate kinase 1)
- NAMPT (nicotinamide phosphoribosyltransferase)
- RPS6 (ribosomal protein S6)
- B2M (beta-2-microglobulin)
- PKM (pyruvate kinase M1/2)
- RTN4 (reticulon 4)
- GOLGA4 (golgin A4)
- EIF1 (eukaryotic translation initiation factor 1)
- TXNIP (thioredoxin interacting protein)
- ZFAND3 (zinc finger AN1-type containing 3)
- S100A6 (S100 calcium binding protein A6)
- KDM3A (lysine demethylase 3A)
- KMT2E (lysine methyltransferase 2E (inactive))
- EIF4A2 (eukaryotic translation initiation factor 4A2)
- WSB1 (WD repeat and SOCS box containing 1)
- RPS19 (ribosomal protein S19)
- MINDY2 (MINDY lysine 48 deubiquitinase 2)
- FTL (ferritin light chain)
- DSCAM (DS cell adhesion molecule)
- ADAM10 (ADAM metallopeptidase domain 10)
- RPS3 (ribosomal protein S3)
- RLF (RLF zinc finger)
- RBPJ (recombination signal binding protein for immunoglobulin kappa J region)
- VMP1 (vacuole membrane protein 1)
- GARS1 (glycyl-tRNA synthetase 1)
- XPO1 (exportin 1)
- ANK2 (ankyrin 2)
- SQSTM1 (sequestosome 1)
- CAMTA1 (calmodulin binding transcription activator 1)
- OGA (O-GlcNAcase)
- QKI (QKI, KH domain containing RNA binding)
- TFG (trafficking from ER to golgi regulator)
- COG5 (component of oligomeric golgi complex 5)
- UBA6 (ubiquitin like modifier activating enzyme 6)
- EEF2 (eukaryotic translation elongation factor 2)
- EML4 (EMAP like 4)
- RPL3 (ribosomal protein L3)
- TXNRD1 (thioredoxin reductase 1)
- EEF1A1 (eukaryotic translation elongation factor 1 alpha 1)
- RPL35A (ribosomal protein L35a)
- HSP90AB1 (heat shock protein 90 alpha family class B member 1)
- RPL17-C18orf32 (RPL17-C18orf32 readthrough)
- ARID4B (AT-rich interaction domain 4B)
- RPL13A (ribosomal protein L13a)
- PPP3CA (protein phosphatase 3 catalytic subunit alpha)
- NBAS (NBAS subunit of NRZ tethering complex)
- PYGB (glycogen phosphorylase B)
- FXR1 (FMR1 autosomal homolog 1)
- BNIP3 (BCL2 interacting protein 3)
- RPL31 (ribosomal protein L31)
- EXT1 (exostosin glycosyltransferase 1)
- RPL37A (ribosomal protein L37a)
- ADAM17 (ADAM metallopeptidase domain 17)
- SF3B2 (splicing factor 3b subunit 2)
- RPL19 (ribosomal protein L19)
- TBL1XR1 (TBL1X/Y related 1)
- FAM13A (family with sequence similarity 13 member A)
- RAB1A (RAB1A, member RAS oncogene family)
- FNDC3B (fibronectin type III domain containing 3B)
- P4HB (prolyl 4-hydroxylase subunit beta)
- RPS29 (ribosomal protein S29)
- ELOVL5 (ELOVL fatty acid elongase 5)
- PABPC1 (poly(A) binding protein cytoplasmic 1)
- RNF145 (ring finger protein 145)
- ANKIB1 (ankyrin repeat and IBR domain containing 1)
- RPS12 (ribosomal protein S12)
- HSPA9 (heat shock protein family A (Hsp70) member 9)
- LDHA (lactate dehydrogenase A)
- CDC73 (cell division cycle 73)
- NCKAP1 (NCK associated protein 1)
- ADAM9 (ADAM metallopeptidase domain 9)
- RPS2 (ribosomal protein S2)
- FBXO11 (F-box protein 11)
- RPS25 (ribosomal protein S25)
- CTNNB1 (catenin beta 1)
- RPL23 (ribosomal protein L23)
- MAP3K2 (mitogen-activated protein kinase kinase kinase 2)
- PTBP2 (polypyrimidine tract binding protein 2)
- RSRC2 (arginine and serine rich coiled-coil 2)
- PHIP (PHIP subunit of CUL4-Ring ligase complex)
- RPS27A (ribosomal protein S27a)
- NCOA3 (nuclear receptor coactivator 3)
- SF3B1 (splicing factor 3b subunit 1)
- RPLP1 (ribosomal protein lateral stalk subunit P1)
- CCNL1 (cyclin L1)
- USP9X (ubiquitin specific peptidase 9 X-linked)
- PRRC2C (proline rich coiled-coil 2C)
- CHD1 (chromodomain helicase DNA binding protein 1)
- TPD52 (tumor protein D52)
- DENND4A (DENN domain containing 4A)
- STAG2 (STAG2 cohesin complex component)
- KMT2C (lysine methyltransferase 2C)

Decreased expression (100):
PDE4B, BMP10, RBMS3, B3GALT1, VCL, CPED1, NBEA, DLG1, GLI3, IMMP2L, SOX6, DIAPH3, CCND1, TNFRSF11B, AHNAK, NPAS2, CAMKMT, EGFR, DPYD, GLI2, FOXP1, EBNA1BP2, SLC1A3, PDE4D, CALM2,
SMC4, CRPPA, GALNT5, MTHFD1L, LPP, CENPF, NAV2, RFC3, MKI67, ALDH1A2, ZNF438, TTC28, EVI5, MYO5C, ALDH3A2, ARL4C, ASPM, FUS, CUX1, TEAD1, ENOX1, SDK1, SPRY4, PRUNE2, S100A4,
TPX2, PDE7B, CACNB4, BMP2K, ZZZ3, SLC7A1, EPC2, TANC2, COMMD10, FER1L6, ANLN, DDX5, HJURP, LOC102724023, SLC38A2, CENPE, CTIF, TOP2A, UNC13A, NUCKS1, TUBA1B, NFE2L2, PKP4, GNB1, CNTNAP3B,
TAS2R14, RPLP0, PRSS23, RBL1, TSC22D1, ZBTB38, RRM2, CYB5B, FAF1, SMIM44, TPT1, PABPC4, ONECUT2, HDAC9, NEBL, RAN, HSPB1, MSRB3, SCLT1, PRH1, PARD3, ARHGEF10, SEMA3A, RYR2, TUBB
